POLR1G
Homo sapiens, CM4AI KOLF21J CRISPRi Gene Perturbation Atlas, Harmonizome

Up-regulated genes (473):
ABCD1 ABHD14B ABL1 ACTMAP ACVR1C ADAM11 ADAMTS4 ADGRE2 ADGRE3 ADM2 ADPRHL1 AGT AHR ALDH3A2 ALG11 ALOX12B AMH ANKRD44 AP1G2 ARAP2 ARHGAP27 ARMC10 ARMCX6 ARSG ART3
ASB9 ATP10B ATP2A1 ATP2C2 AVPR1B B3GNT3 BAIAP2L2 BBS10 BCO2 BIK BLACAT1 BMX BNC1 BRDT BRINP1 BRINP2 BTF3L4 BTK BUD23 C12orf42 C1orf87 C20orf204 C7orf25 C7orf78 CA5A
CACNG2 CAP1 CC2D2B CCDC157 CCDC184 CCDC22 CCDC60 CCDC71 CCDC78 CCL5 CCNB1 CCPG1 CD37 CD70 CD82 CDAN1 CDC42BPG CDC42EP1 CDC42EP2 CDH9 CDKN1A CDPF1 CEBPD CELSR2 CEMIP2
CEP170 CFAP65 CFD CFHR5 CHD3 CHD5 CHGB CHP2 CILK1 CIZ1 CLDN18 CLK1 CMTM3 CNGA4 CNOT2 COL12A1 COL6A5 COMMD7 COX7A2 CPT1B CRELD1 CRIPTO3 CRYAB CST3 CTCF
CTTNBP2 CXCL14 CXCL3 CYP2B6 CYP3A5 DCDC2C DDX47 DGKQ DISP3 DNAAF1 DNAAF3 DNAI4 DNAJA4 DNALI1 DOK4 DPRX DPYSL4 DRC10 DTX3L DUT EBF2 EFCAB12 EFCAB8 EI24 ELAC1
ELN EMC3 ENO3 EPM2AIP1 EPOP EPPIN ERCC6 ERLIN2 ESRRB EVI5L EXOC8 EYA2 FA2H FAAH2 FAM110D FAM133A FAM162B FAM177B FAM241A FBXO32 FBXO4 FBXO41 FDXR FEZF1 FGF11
FIBCD1 FIGNL1 FLII FNDC10 FNDC11 FOXJ1 FRMPD2 FSTL3 GABRG2 GABRP GALNT14 GAMT GDF3 GET4 GFM2 GLI1 GNPDA1 GPR158 GPR75-ASB3 GRM8 GSAP GSDMB H2BC15 H2BC7 H3C12
HARS2 HAVCR2 HBEGF HCRT HECTD3 HELZ2 HES4 HSD17B14 HSF5 HSH2D IAPP IFNE IGFBP5 IGFBP6 IGFBP7 IGSF11 IL1RAP IL4R ILDR2 ISOC1 ITPRIP JAK2 JOSD2 JPH2 KCNIP3
KCTD4 KICS2 KIFC1 KLHDC9 KLHL17 KLK13 KREMEN2 LAMP3 LAMTOR2 LCN2 LEFTY2 LGALS3BP LGR6 LIME1 LMF2 LOXHD1 LRRC51 LZTFL1 MAP1LC3A MAP4K1 MARCHF4 MASP2 MATN3 MDM2 MEGF10-DT
MICAL2 MIEF2 MIEN1 MIF MIF4GD MIXL1 MLXIPL MMAA MMP21 MMP24OS MOGAT1 MPL MPND MRAP MSR1 MTCP1 MUC12 MUSK MXRA5 MYBPC1 MYLK3 MYO1G MYO1H MZF1 NAGPA
NALCN NANOS1 NAT9 NBPF10 NCAM1 NDRG4 NEK5 NINJ2 NIPAL2 NIPSNAP3A NMBR NOS1 NPHP4 NPSR1 NR4A2 NT5M NUDT4B NUDT6 NUTM2G OGFRL1 OPRD1 OR10AG1 ORC1 OSBPL1A OTX1
OXSM P2RY2 PAF1 PANK4 PAPLN PAPPA PAPPA2 PAQR8 PATE2 PCDHA5 PGAP3 PHF1 PIGA PIGO PIK3C2B PITPNM3 PKD1L1 PLA2G4A PLCXD2 PLEKHM1 PNLIPRP2 PNPLA2 POGLUT3 POMP PPFIA4
PPIB PPIF PPIL1 PPP1R3D PRKAB2 PRKCD PRKCQ PRKG2 PSMD10 PSMD11 PTDSS1 PTH2R PTK6 PTPMT1 PTPN22 PTPRB PWP2 PXMP4 PYGO2 RAB25 RAB34 RAB40A RABEP1 RAC3 RASGRF2
RASIP1 RASL10A RASL11B RBM23 RBM43 RBM46 RBP1 RDH5 REN RGL1 RIPPLY2 RIPPLY3 RNF123 RNF222 RNF24 RNF26 RPUSD1 RSPH1 RTCA RTL4 RUFY1 SASH1 SAXO2 SCLT1 SCRN3
SEC31B SEMA6B SGCZ SHKBP1 SIGLEC5 SLC15A4 SLC17A9 SLC19A2 SLC25A45 SLC26A5 SLC2A6 SLC2A9 SLC36A1 SLC44A3 SLC49A3 SLC4A3 SLC6A2 SMAD9 SMPD2 SMPDL3A SNRNP27 SORT1 SOX2 SOX8 SP140
SP2 SPATA2 SPATA21 SPATA45 SPATA6L SPC24 SPHKAP SPMAP2L SPP1 SPPL2A STEAP1B STK36 STN1 STRN4 SULT1C4 SVOPL SYNPO2L SYT10 SYT13 TACR3 TACSTD2 TADA1 TAF7L TAOK2 TBC1D10A
TBKBP1 TDP1 TENT5D TEX10 TFAP2E TLCD3A TLE2 TM4SF20 TMEFF1 TMEM175 TMEM187 TMEM198 TMEM233 TMEM255B TMEM268 TMEM8B TMOD2 TMPRSS3 TMX2 TNFAIP2 TNFAIP3 TNFRSF25 TNN TP53INP2 TPD52L1
TRA2B TRAF1 TRIM17 TRIM41 TRIM61 TRIM71 TUBA4B TUBB4B TYSND1 UNC13D UNC80 UNC93B1 USH1C VAMP1 VN1R1 WDR24 WDR64 WDR72 XRRA1 ZBBX ZBTB20 ZBTB32 ZBTB7C ZC3H12A ZDHHC19
ZDHHC23 ZMYND10 ZNF23 ZNF260 ZNF267 ZNF324B ZNF329 ZNF391 ZNF423 ZNF488 ZNF548 ZNF573 ZNF582 ZNF628 ZNF664-RFLNA ZNF674 ZNF699 ZNF784 ZNF791 ZNF99 ZNHIT2 ZPBP ZSCAN29
